Organism: Homo sapiens
Source: Harmonizome dataset Carcinogenome Chemical Perturbation Carcinogenicity Signatures
Set type: small molecule perturbation
Association: gene-small molecule perturbation associations by differential expression of gene following small molecule perturbation
Measurement: gene expression by L1000 assay

Increased expression (9):
IKBKE, LCN2, SSBP2, DIPK1A, STIMATE, SQOR, IKZF1, CHN1, CCL2

Decreased expression (20):
PKIG, ST6GALNAC2, GNAS, ZNF586, OXA1L, CCNB2, RAB11FIP2, GDF15, UGDH, DNM1L, FIS1, GOLT1B, TLCD3A, TARBP1, ITGB1BP1, WASHC4, CASP7, SEMA3B, NRIP1, PGAM2

Gene set: CRCGN013_HEPG2_24H:K22
phenobarbital, sodium 5.0 um perturbation at 24 h in HEPG2 (Carcinogenome)
